BRD-K08463963_-666_HEPG2_6.0_h_10.0_um
Homo sapiens, Harmonizome dataset LINCS L1000 CMAP Signatures of Differentially Expressed Genes for Small Molecules

Set type: small molecule perturbation
Association: gene-small molecule associations by differential expression of gene following small molecule perturbation
Measurement: gene expression by L1000 assay

Increased expression (85):
- SPRR1A (small proline rich protein 1A)
- SPRR1B (small proline rich protein 1B)
- BMP2 (bone morphogenetic protein 2)
- SERPINB5 (serpin family B member 5)
- 1060P11.3
- ME1 (malic enzyme 1)
- SFN (stratifin)
- MT1E (metallothionein 1E)
- TUSC3 (tumor suppressor candidate 3)
- PTN (pleiotrophin)
- MT1X (metallothionein 1X)
- HOPX (HOP homeobox)
- KLF5 (KLF transcription factor 5)
- SPRR3 (small proline rich protein 3)
- KRT5 (keratin 5)
- DUSP7 (dual specificity phosphatase 7)
- CCND2 (cyclin D2)
- KRT13 (keratin 13)
- ANXA1 (annexin A1)
- DSP (desmoplakin)
- KRT6B (keratin 6B)
- CSRP2 (cysteine and glycine rich protein 2)
- GADD45B (growth arrest and DNA damage inducible beta)
- CHI3L1 (chitinase 3 like 1)
- LPAR1 (lysophosphatidic acid receptor 1)
- PRNP (prion protein (Kanno blood group))
- TACSTD2 (tumor associated calcium signal transducer 2)
- ST3GAL5 (ST3 beta-galactoside alpha-2,3-sialyltransferase 5)
- LBH (LBH regulator of Wnt signaling pathway)
- PPP3CA (protein phosphatase 3 catalytic subunit alpha)
- EFEMP1 (EGF-like fibulin extracellular matrix protein 1)
- CCN1 (cellular communication network factor 1)
- RHOC (ras homolog family member C)
- BAG3 (BAG cochaperone 3)
- PERP (p53 apoptosis effector related to PMP22)
- IFRD1 (interferon related developmental regulator 1)
- CEACAM6 (CEA cell adhesion molecule 6)
- DNAJB1 (DnaJ heat shock protein family (Hsp40) member B1)
- FOSL1 (FOS like 1, AP-1 transcription factor subunit)
- HSPA6 (heat shock protein family A (Hsp70) member 6)
- DDIT3 (DNA damage inducible transcript 3)
- ACTC1 (actin alpha cardiac muscle 1)
- RND3 (Rho family GTPase 3)
- SERPINE1 (serpin family E member 1)
- HSPA1A (heat shock protein family A (Hsp70) member 1A)
- ID1 (inhibitor of DNA binding 1)
- CHIC2 (cysteine rich hydrophobic domain 2)
- IER2 (immediate early response 2)
- S100A2 (S100 calcium binding protein A2)
- GLUL (glutamate-ammonia ligase)
- JUP (junction plakoglobin)
- JUN (Jun proto-oncogene, AP-1 transcription factor subunit)
- CSTA (cystatin A)
- EGR1 (early growth response 1)
- S100A8 (S100 calcium binding protein A8)
- TSC22D3 (TSC22 domain family member 3)
- PDGFA (platelet derived growth factor subunit A)
- HPGD (15-hydroxyprostaglandin dehydrogenase)
- FGFBP1 (fibroblast growth factor binding protein 1)
- TP63 (tumor protein p63)
- HSPH1 (heat shock protein family H (Hsp110) member 1)
- ATF3 (activating transcription factor 3)
- S100A11 (S100 calcium binding protein A11)
- IER5 (immediate early response 5)
- KRT6A (keratin 6A)
- CXCL14 (C-X-C motif chemokine ligand 14)
- MATN2 (matrilin 2)
- MYOF (myoferlin)
- VPS37B (VPS37B subunit of ESCRT-I)
- S100A9 (S100 calcium binding protein A9)
- RESF1 (retroelement silencing factor 1)
- RNMT (RNA guanine-7 methyltransferase)
- F2RL1 (F2R like trypsin receptor 1)
- CD163 (CD163 molecule)
- CD9 (CD9 molecule)
- GEM (GTP binding protein overexpressed in skeletal muscle)
- SOX4 (SRY-box transcription factor 4)
- REEP5 (receptor accessory protein 5)
- SNAI2 (snail family transcriptional repressor 2)
- MT1F (metallothionein 1F)
- ZBED2 (zinc finger BED-type containing 2)
- HMOX1 (heme oxygenase 1)
- DSG3 (desmoglein 3)
- EIF5 (eukaryotic translation initiation factor 5)
- UPP1 (uridine phosphorylase 1)

Decreased expression (42):
ADH1B MAP4K4 CYBA STIL TFRC TRIM22 CXCL1 FTH1 GRB14 LBP SERPINA3 GDPD5 ZMAT3 B3GNT1 PTGER3 C14orf132 GYG2 FN1 APBB2 MAGED1 IFITM3 PCGF2 BEX1 DHCR24 SLC3A1
SERPINA1 AHSG ICAM2 NREP GPRC5B APOA2 TF NR2F2 TLR4 SCUBE2 LEFTY1 IGFBP1 FRZB CYP1B1 SRC RARRES1 STC2
